Gene list: SMAD3 KO MOUSE GSE28598 CREEDSID GENE 1159
Species: Mus musculus
Database: Enrichr library TF Perturbations Followed by Expression
Study: GSE28598
Set type: genes differentially expressed after knockdown, knockout, mutation or overexpression of the named gene
Resource: http://www.ncbi.nlm.nih.gov/geo/

Up-regulated or higher (216):
Abca2 Abcc3 Acaa2 Acadvl Aco2 Acot11 Adam28 Adam7 Adcy8 Adgrg2 Adss1 Aldh1a1 Alpl Ap1s2 Arl4c Asb11 Aspg Atp2a1 Atp2b3 Atp4a Basp1 Bcl2l15 Bex1 Bex2 Bex4
C4bp Cad Calml3 Calml4 Calr Camsap3 Capn3 Cdc50b Cdh16 Ces5a Chchd10 Cidea Cldn2 Cldn3 Cldn7 Clic6 Clu Coq8a Cox7a1 COX8BP Cpt1b Creld2 Crip1 Cryba4 Cst11
Cst8 Ctsh Cuzd1 Cyb561 Cpn1 Cyp17a1 Dcdc2a Ddit4l DEFB4A Derl3 Dnajc10 Dynlrb2 Eci1 Egr2 Elf3 Elovl3 Enpp1 Enpp5 Epcam Eppin Esrp1 Fabp3 Fam3c Fbp2 Galnt12
Gamt Gc Gfra1 Gja1 Glb1l3 Got2 Gpc2 Gpx3 Gpx5 Gstm5 Hadha Hadhb Hdac11 Hdac6 Hddc2 Hexb Hgfac Hmgb3 Hoxb6 Hpdl Hyal1 Iapp Ido1 Isg20 Isyna1
Itm2c Kcnk1 Khdrbs3 Krt18 Krt8 Lad1 Lap3 Lcn12 Lcn2 Lcn8 Lcn9 Ldhc Ldhd Lipi Lrcol1 Lypd8 Mal Manf Mapk13 Mbnl3 Mcrip2 Mfge8 Mfrp Mid1ip1 Mmp7
Mthfd2 Muc15 Muc5b Myh4 Nans Ncf2 NR1I4 Nucb2 Nxf3 Odam Otop1 P2rx2 P3h4 Pank1 Pdia4 Pdia5 Pdk4 Pdzk1 Pdzk1ip1 Pebp1 Pemt Perp Ggt1 Phlda1 Pla2g7
Plin5 Pls3 Ppara Prm2 Prom1 Prom2 Prrg3 Prss12 Prss8 Pstpip1 Ptgds Ptprf Pvalb Ramp3 Rasd1 Rbm11 Rhcg Rhpn1 Rnase10 Rnf128 Rnf149 Rnf186 Ros1 Rps26 Sat1
Sdc1 Sdf2l1 Sec11c Spp1 Sgpp1 Slc25a20 Slc27a2 Slc30a2 Slc37a4 Slc38a5 Slc44a4 Slc7a4 Slc7a5 Smarcd3 Smcp Spink2 Spink5 Spink8 Spint2 Spint4 Srd5a2 St6gal1 St8sia6 Stard10 Suclg1 Suox
Susd4 Sytl4 Tbx2 Tcf7 Tfap2b Tmc5 Tmed6 Tmem150c Tmem64 Tox3 Tpd52l1 Tpst2 Trank1 Ucp1 Zfyve21

Down-regulated or lower (307):
Abcd2, Abcg2, Acp5, Acta1, Acta2, Actg2, Adamts1, Adgrd1, Akap12, Ampd3, Amy1, Antxr2, Anxa1, Anxa13, Aoc3, Aox1, Apol6, Aqp2, Arrdc3, Bach1, Bag3, Bdh1, Bnip3, Btg1, C1qa,
C1qb, C1qc, C4b, Cald1, Capn2, Cav1, Cavin2, Cavin3, Ccdc80, Ccl11, Ccn1, Ccn2, Ccnd2, Cd163, Cd68, Cdc42ep1, Cdkn1a, Cdr2, Cebpd, Chchd6, Chpt1, Chst1, Chst12, Cidec, Cited1,
Cited2, Cldn5, Clec10a, Clic4, Clybl, Cmklr1, Cnn1, Cnn3, Col15a1, Col4a1, Col4a2, Cotl1, Cpne2, Cryab, Crygb, Csrp1, Ctdspl, Ctsc, Ctss, Dapk1, Dctn3, Dhrs3, Dmpk, Dnajb1, Dpt,
Dram1, Dusp1, Dusp5, Eepd1, Efemp1, Egr1, Ehd1, Emc2, Emp1, Emp3, Enpep, Errfi1, F13a1, Fabp5, Fads3, Fam13a, Fgfr1, Fgfrl1, Fhod3, Filip1l, Flna, Fn1, Fos, Fst, Fstl1,
Fxyd4, Gadd45a, Gadd45g, Gata3, Gdpd3, Ghr, Gnai1, Gpat3, Gpt2, Gpx1, Gsta3, Gstz1, H2az1, H2bc4, H4c8, H6pd, Hacd1, Hcar1, Hebp1, Heph, Hoxc8, Hpgd, Hspb6, Hspb7, Hspb8,
Htra1, Idh1, Ifi211, Ifngr1, Ifrd1, Igfbp6, Il5, Ilk, Insig1, Irag1, Itga6, Itga7, Itgb1bp1, Itgb5, Itih5, Kctd10, Klf6, Klf9, Klhl2, Krt19, Lep, Lgals1, Lgals3, Lpgat1, Lpin1,
Lrg1, Lrrc58, Lrrc8a, Ltc4s, Lyve1, Map3k6, Map7d1, Mbd1, Mcam, Mcl1, Mcub, Medag, Mertk, Mest, Mfng, Mfsd2a, Mmd, Mogat1, Mrap, Mrc1, Msln, Msn, MT2A, Myadm, Myh11,
Myl6, Myl9, Mylk, Myo1b, Myo1c, Nap1l1, Nedd4, Net1, Niban1, Niban2, Nid1, Nnat, Nnmt, Noct, Npdc1, Npr3, Nudt18, Nupr1, Olfm1, Id3, Orm1, Osbpl11, P2rx1, Pakap, Palmd,
Pcolce2, Pcp4, Pdlim3, Pdlim7, Pf4, Pgm5, Phlda3, Plaat3, Pnpla3, Rbp4, Polr2k, Pon3, Pparg, Ppp1r12a, Prelp, Prss23, Prxl2b, Psmd14, Ptgr1, Ptgs2, Pmp22, Tns1, Rab32, Ranbp9, Rarres2,
Rasa3, Rasl11b, Rbfox3, Rbm28, Rbms1, Reep5, Rgcc, Rhob, Rnd3, Zfp36, Rock2, Rprml, Rras, Rtn2, S100a10, S100a4, S100a6, Scn7a, Sdc4, Selenow, Serpine1, Serpinh1, Sik2, Slc10a6, Slc22a3,
Slc25a10, Slc43a3, Slc7a10, Slco2a1, Smpx, Smtn, Sncg, Snhg6, Snrk, Sod3, Sorbs1, Sost, Sowahc, Sox17, Srpx2, Steap4, Sucnr1, Sult1a1, Sycp3, Synm, Synpo2, Tagln, Tenm4, Tgfb1i1, Thbd,
Thbs1, Tigd2, Timp4, Tlcd2, Tmbim1, Tmcc3, Tmem120a, Tmem182, Tmem45b, Tnfrsf12a, Tnnc2, Tns2, Tpm2, Tpm4, Trarg1, Trpv2, Tsc22d3, Tspan17, Tspan4, Tuba1a, Tuba1b, Tubb6, Uap1, Ugdh, Unc119,
Upk3b, Vasn, Vcl, Vgll3, Vim, Wwtr1, Xbp1
